# Bergenin_NCI-H2122

Organism: Homo sapiens
Source: Harmonizome dataset Tahoe Therapeutics Tahoe 100M Perturbation Atlas
Set type: drug perturbation
Association: gene-drug perturbation associations by differential expression of gene following drug perturbation
Measurement: gene expression by RNA-seq

Bergenin perturbation in NCI-H2122 cell line (Tahoe Therapeutics)

Increased expression (100):
- GRB10 (growth factor receptor bound protein 10)
- PDE10A (phosphodiesterase 10A)
- SERPINE1 (serpin family E member 1)
- MMAB (metabolism of cobalamin associated B)
- ATOSA (atos homolog A)
- HMGA2 (high mobility group AT-hook 2)
- SMOC1 (SPARC related modular calcium binding 1)
- PRKCA (protein kinase C alpha)
- RORA (RAR related orphan receptor A)
- ARHGAP21 (Rho GTPase activating protein 21)
- HIVEP2 (HIVEP zinc finger 2)
- PBX3 (PBX homeobox 3)
- MTUS1 (microtubule associated scaffold protein 1)
- IMMP2L (inner mitochondrial membrane peptidase subunit 2)
- PCBP3 (poly(rC) binding protein 3)
- IGF1R (insulin like growth factor 1 receptor)
- DCBLD2 (discoidin, CUB and LCCL domain containing 2)
- TENT5A (terminal nucleotidyltransferase 5A)
- DOCK4 (dedicator of cytokinesis 4)
- SETX (senataxin)
- VCL (vinculin)
- MYOF (myoferlin)
- GPC6 (glypican 6)
- KYNU (kynureninase)
- CAMTA1 (calmodulin binding transcription activator 1)
- MAST4 (microtubule associated serine/threonine kinase family member 4)
- GLIS3 (GLIS family zinc finger 3)
- ESYT2 (extended synaptotagmin 2)
- COL6A3 (collagen type VI alpha 3 chain)
- MAP1B (microtubule associated protein 1B)
- FNDC3A (fibronectin type III domain containing 3A)
- INHBA (inhibin subunit beta A)
- RNF149 (ring finger protein 149)
- NALF1 (NALCN channel auxiliary factor 1)
- RABGAP1L (RAB GTPase activating protein 1 like)
- LAMA4 (laminin subunit alpha 4)
- SGIP1 (SH3GL interacting endocytic adaptor 1)
- PAG1 (phosphoprotein membrane anchor with glycosphingolipid microdomains 1)
- HSPH1 (heat shock protein family H (Hsp110) member 1)
- PDE4D (phosphodiesterase 4D)
- DDX17 (DEAD-box helicase 17)
- SAMD4A (sterile alpha motif domain containing 4A)
- RAB7A (RAB7A, member RAS oncogene family)
- MYH9 (myosin heavy chain 9)
- SPATS2L (spermatogenesis associated serine rich 2 like)
- SNAP25 (synaptosome associated protein 25)
- SMG1 (SMG1 nonsense mediated mRNA decay associated PI3K related kinase)
- SLC25A37 (solute carrier family 25 member 37)
- MGAT5 (alpha-1,6-mannosylglycoprotein 6-beta-N-acetylglucosaminyltransferase)
- STK4 (serine/threonine kinase 4)
- ELF3 (E74 like ETS transcription factor 3)
- MYO10 (myosin X)
- EPSTI1 (epithelial stromal interaction 1)
- NBEAL1 (neurobeachin like 1)
- TGFBI (transforming growth factor beta induced)
- CD55 (CD55 molecule (Cromer blood group))
- USP34 (ubiquitin specific peptidase 34)
- TMPRSS4 (transmembrane serine protease 4)
- VGF (VGF nerve growth factor inducible)
- HIVEP3 (HIVEP zinc finger 3)
- NABP1 (nucleic acid binding protein 1)
- MEIS1 (Meis homeobox 1)
- NPC1 (NPC intracellular cholesterol transporter 1)
- RASA2 (RAS p21 protein activator 2)
- SPOCK1 (SPARC (osteonectin), cwcv and kazal like domains proteoglycan 1)
- EHBP1 (EH domain binding protein 1)
- PLAUR (plasminogen activator, urokinase receptor)
- AVL9 (AVL9 cell migration associated)
- EXOC4 (exocyst complex component 4)
- UBXN4 (UBX domain protein 4)
- PMM2 (phosphomannomutase 2)
- WASL (WASP like actin nucleation promoting factor)
- RAD51B (RAD51 paralog B)
- DDX46 (DEAD-box helicase 46)
- B4GALT5 (beta-1,4-galactosyltransferase 5)
- CUL3 (cullin 3)
- ZBTB43 (zinc finger and BTB domain containing 43)
- SH3KBP1 (SH3 domain containing kinase binding protein 1)
- PHLDB2 (pleckstrin homology like domain family B member 2)
- GBE1 (1,4-alpha-glucan branching enzyme 1)
- NCOA2 (nuclear receptor coactivator 2)
- LARP4 (La ribonucleoprotein 4)
- HERC4 (HECT and RLD domain containing E3 ubiquitin protein ligase 4)
- SFPQ (splicing factor proline and glutamine rich)
- CNOT2 (CCR4-NOT transcription complex subunit 2)
- INSIG1 (insulin induced gene 1)
- ZMYND8 (zinc finger MYND-type containing 8)
- CD44 (CD44 molecule (IN blood group))
- ELOF1 (elongation factor 1)
- FMNL2 (formin like 2)
- TRIO (trio Rho guanine nucleotide exchange factor)
- ACSL3 (acyl-CoA synthetase long chain family member 3)
- MDGA2 (MAM domain containing glycosylphosphatidylinositol anchor 2)
- AKT3 (AKT serine/threonine kinase 3)
- BABAM2 (BRISC and BRCA1 A complex member 2)
- MAP2K1 (mitogen-activated protein kinase kinase 1)
- SSR1 (signal sequence receptor subunit 1)
- CPE (carboxypeptidase E)
- ERC1 (ELKS/RAB6-interacting/CAST family member 1)
- VPS13C (vacuolar protein sorting 13 homolog C)

Decreased expression (100):
GAPDH PABPC1 PTMA TMSB10 LMO7 VIM POTEF HSP90B1 ERO1A HSPA5 FTL PKM RPL35A LRRFIP1 EPS8 PGK1 RPS6 ACTG1 LAMB3 HSP90AB1 S100A10 KRT17 RPL19 CALR LIMCH1
ITGA2 SMURF1 RPLP1 RPS19 B2M GFPT1 LOC112694756 S100A6 RBM25 AHNAK BAIAP2L1 LDHA ASH1L RPL31 ARID4B EIF1 HLA-B TFG KMT2E RPS8 PDIA3 SEMA3C SEC31A RPL23 RPL37
UBC WASF2 RPL7A PPP2R2A EEF2 ATP2C2 NAMPT NDRG1 NEDD4L RICTOR RBPJ RPS15 CALM2 KPNB1 FUS CANX RPL9 EIF2S3 YWHAZ RPL11 SETD5 UBE2B ACBD3 BTAF1 KANSL1
REV3L RPL12 FMN1 KDM4B RPS27 ETNK1 TCF7L2 UBE2G1 SPTBN1 RPS3 WSB1 BNIP3L RPS10 RERE FBXW7 RPL21 UBE2D3 PCBP2 IGFBP3 RPS25 TTC3 SF3B1 RRBP1 RPS11 HNRNPC
